Organism: Homo sapiens
Source: Enrichr library LINCS L1000 Chem Pert Consensus Sigs
Set type: genes differentially expressed after treatment with a drug or compound
Resource: https://maayanlab.cloud/sigcom-lincs/#/Download

Up-regulated or higher (247):
VSNL1, CCL22, CRYL1, UROS, ADIRF, ALDH1L1, DCN, CHGB, LYPD3, NME5, SH3YL1, AKR1B10, PKP1, IDH3A, ELOVL4, AHCY, CYB5A, CDH3, NQO1, COL6A3, LPAR1, PENK, MEOX2, CCNB1, VAMP1,
EGR2, EGFL6, PDLIM4, EPHX1, APOLD1, SRM, TCEAL2, COL14A1, CCL19, KRT7, SNAP25, SRPX, AKR1C1, TNFAIP6, CDKN2C, SCRG1, TMEM35A, AQP1, ALDH5A1, UCHL1, SPP1, IGHMBP2, PIP, NUDT11, CHI3L1,
CXCL5, SPARCL1, NCK1, NRN1, IFRD2, SCYL3, TSKU, CFH, COL3A1, PVALB, TNC, S100A7, FBXO2, CNMD, STOML2, IGF1, POSTN, RRAGD, TIMM9, PPFIBP2, RARRES1, SPRR2B, CYTL1, NLGN4X, ASPH,
GAS1, SLC38A6, ATP2A2, CCL13, EDNRB, CSTA, SCGB1D2, MPZL2, CXCL14, BGN, S100A11, LCK, VWA8, TCL1A, SNAI2, SELENOP, PLGRKT, RAMP1, THBS2, MUC16, SPRR1A, CHI3L2, CALML5, IL17RB, S100B,
TRIM29, CASP2, FMOD, KRT6A, FAH, ABCC3, NAP1L3, ATP2B2, ASS1, STEAP1, RELB, SERPINB3, UGT2B28, IMPDH2, NUP85, GCLM, DBI, PTN, MAP2K5, PDE4B, PPIF, IFI6, HMG20B, CHAC1, ACTA2,
COL5A2, MAPK10, CHEK2, ECM2, GOT1, DRC9, FABP7, ANPEP, LY6D, TWIST1, PHGDH, KRT5, PDGFD, TMEM100, ALG5, KLHL21, CLDN10, TMEM260, SPRR3, GSPT2, TP63, TM4SF4, CPE, RPH3A, CDO1,
SV2B, COL1A2, CTSK, DOK5, PTGIS, GLA, IFIT1, NDP, VTCN1, COL21A1, ANK2, CEMIP, SLC1A1, KCNJ16, ADAMTS5, HOMER1, KRT13, PEG3, CYP1B1, IL1R1, LTF, ECM1, IL1RN, S100A2, HOPX,
MDH1, ANGPT1, STEAP3, MKKS, PON3, UCHL5, TPCN1, CYP26B1, ALDH3A1, SLC7A11, POPDC3, CYB5R2, CCL18, C1S, EGR3, GOLGA8H, GOLGA8A, CHD1L, NEFH, FMO2, HSPA8, MICU2, HSD11B1, SLC35G2, GPRASP1,
MME, GATM, MPC1, NTRK2, CYCS, KRT81, PIPOX, AMPH, PDE4DIP, PEPD, DKK1, AKR1C2, HPGD, GGCT, STMN2, GPNMB, FOXC1, GPX4, CEBPA, TMEM176A, TMEM176B, FMO1, IARS2, SCG2, CYC1,
CD59, DPP4, PCOLCE2, ITM2A, OLFM1, COL16A1, GLRX3, KRT14, SPRR1B, KRT17, AQP3, SERPINB4, TRPS1, ACAA1, PTGDS, ADO, SDHD, SFN, MYBPC1, TCIM, ENPP2, TCP1

Down-regulated or lower (249):
SPINK1, FCER1A, MAGEA6, ANXA3, AMIGO2, TUBB6, PPP2R5E, LEFTY1, NELL2, GOLGA2, EFNA1, TRIM44, FBXW11, TOX3, TP53I3, PRG2, ADCY9, PLAC8, OLR1, SLC39A8, FCGBP, CXADR, BASP1, TMOD3, LRP4,
PLAT, CAVIN1, SORBS2, ITGA6, SEC14L1, CHD7, OTULINL, MXRA7, TPM1, NEDD4L, EPHB2, CDA, PHLDA1, CCL20, PODXL, CASP10, PCM1, CD1D, TMPRSS3, PLK2, TFF1, ITGB7, GSN, TAL1, PDE2A,
ZNF91, LAPTM5, TNNT1, KLHL23, DSG2, PRSS8, OBSL1, MUC13, TNFAIP3, RUBCN, NXN, VEGFA, TNS3, AHNAK, GASK1B, KLF4, SCUBE2, GALC, EMP3, AMOTL2, CAP2, RBM34, MAGEA3, SMPDL3B, KLF6,
ZC3H12A, ASAP2, ADAM9, HIPK1, ALCAM, DUOX2, FAM171A1, TNIP1, MGRN1, PSTPIP2, TSC22D2, LIMS1, EZR, ITGA4, GATA6, HBD, CA12, RAD23B, MYO6, NRIP1, ATP9A, GNA13, CEACAM5, DKK3, ADAMDEC1,
PYCARD, ZG16, CHST15, NR2F2, DACH1, CCN1, CNN3, PFKL, CRIP2, ENO2, EPCAM, DDAH2, MYCL, SLC26A2, AXL, ARHGAP17, NMU, PTTG1IP, PCSK6, TMSB15A, PLEK2, GPRC5A, PAWR, SAMSN1, TGFBR2,
PLBD1, CDH17, REEP1, FSTL1, HSD11B2, FLNB, FNDC3B, LMNB1, SLC25A24, CA2, DNAJB6, PDZK1IP1, GLIPR1, FERMT2, PAK1, GFRA1, MYB, U2AF1, AREG, CCL5, COL18A1, SMC1A, PHACTR4, CCN2, CLIC5,
MXD1, LOXL2, KDM3A, RGS10, ACTN1, SPAG4, CNOT6, TMPRSS2, PKP2, CLC, TENT5C, PTX3, SPINK4, PLIN2, DYNC1I2, USP25, TNFRSF17, REPS2, IER2, MS4A3, OLFM4, TGM2, P2RX4, RNF130, ACTN4,
STC1, XK, ABR, TUBA1A, BMP4, ESR1, FZD5, EIF4G1, SI, C2CD2, IGFBP2, CLDN4, ITPRID2, C1QB, MCM3AP, ERAP2, SOX11, JCHAIN, TMC5, CLCA1, MYOF, AAMDC, AKAP9, DENND5A, PRKAR2B,
TGFB1I1, KIF5C, IL6ST, MEX3D, SNCA, LGALS4, PEA15, SOX4, UGCG, FCER1G, GAB2, PDK1, LCN2, CKB, CPA3, DEFA6, CLDN3, OXSR1, NETO2, KRT18, GNPTAB, CDHR1, PROM1, SPTBN1, GANAB,
DOCK4, COL4A5, SLC44A4, TFF3, FABP1, PXDN, CFLAR, DUSP1, SLC26A3, COG7, KRT8, TMEM158, CAPG, RAP1GAP2, CD93, PTCH1, IL18, ARID4B, BMI1, AHSG, KRT20, PHACTR2, DNAJA3, VAMP8

Gene list: FM-550
